K562 DROXINOSTAT 1ΜM 24H
Homo sapiens, Enrichr library Sciplex Drug Perturbation Signatures 2025

Set type: genes differentially expressed after treatment with a drug or compound
Resource: https://jaspar.elixir.no/

Up-regulated or higher (499):
CPED1 P4HB ATXN7L1 ZNF655 NUMB AKIRIN1 FGD6 PKM FBXW11 SMURF1 MARCHF6 CUL4A SRGN STK40 DDX56 FOXK2 ARL15 ABHD3 UBE2R2 PRKAR2A CMC4 CEP290 VPS8 CEP250 RNF213
GALE DYNLL1 PHLPP1 VOPP1 TMOD1 MND1 SEC31A PRKDC PRRC2C ANAPC10 ZNF627 UBE4B FIRRM AGO1 ADNP RPLP1 PPP4R1 NQO2 LDLR HADHA STAG2 HOMER2 MAD1L1 ZMIZ1 PTPRB
RAB33B GAB2 CHCHD6 RPS24 CLIC1 SLC38A5 HERC2 PTPRJ DNPEP TMBIM1 ETNK1 TGFB1 RPL35A HUWE1 FTH1 PFDN2 FBXO42 DDX39A TMOD3 RPS8 SFXN1 GABRG3 CR1L PSMD1 CD2AP
ASPM ILF2 MYO18B CDC16 SERBP1 HIPK2 NOLC1 RPL38 CHMP2A RAC2 ADGRB3 MED15 JARID2 SOX5 P4HA1 KANSL2 MAP7 HNRNPM FAM168A TNRC6B HSP90B1 RPL7L1 FAM13A FAM219A SLC35E1
SMYD3 KIF13B BAG6 AKAP9 GPN2 DHX36 MAN2A1 SLC38A9 MBNL1 LRRC8B LONP1 SLCO2B1 ADAM17 SPATS2 RPS28 RPL28 FAM193A PSMD5 TNFRSF10B TUFM DIS3 CRKL IGF1 QPRT PLEKHA4
COX4I1 ASCC1 AFF1 RAB1A ZNF281 SORT1 TBC1D5 PHIP EIF2AK1 MFGE8 CEP89 PARD3B RAPGEF1 RBMX KAZN RBM6 NOC2L ARID3A NSUN4 UHMK1 ZRANB2 RAD51C LOC112694756 RPS9 RHOH
RBM33 STXBP5 MPV17 RBFOX2 SPAG9 KDM4B QKI ARID3B RPL8 MOV10 ULK4 MAFG ADIPOR2 RAB31 NUP155 FLNA PI4KA SRRM2 RNF138 LDHA CCDC138 KDM7A FBH1 RSRP1 ABCC1
ABCC4 FBXL13 DPY19L1 EP300 EIF3I ZNF573 TET1 PROSER2 KMT2A USP12 ZBTB35 SLC2A3 AGO2 HSP90AB1 COPB1 SAMSN1 ATP5F1B CD55 MKLN1 RPS19 MAPRE3 FN1 FBXL17 SUMF1 EXO1
DARS1 SMARCD1 PIP5K1B HS3ST3A1 RPS6 EGFL7 RIOK3 FYB1 TNIK BRIP1 RUNX1 SLC6A8 PRDM2 BICD1 EEF2 MTDH GARRE1 ZNF451 LASP1 PSMA5 CLSPN IGF2R WASHC5 DGCR2 SESN1
MRRF YEATS2 PICALM TUSC3 SART3 SECISBP2L SFSWAP ACBD6 AFDN SBNO1 ITGA5 RSF1 HNRNPF LRCH3 SYNRG SQSTM1 HIBCH RHOBTB3 MTR ACTG1 MYO9B QSER1 ATP11A FDFT1 VAPB
MAST2 PIP4K2A EPC1 HBS1L GIGYF2 SPTAN1 CDK19 SDCCAG8 FAM133B XPO4 GNPTAB FOXJ3 KDM5B LTBP1 RHAG MICU1 DAD1 RAD51B SYAP1 EFHC1 CD53 REL OSBPL9 CUL5 UBE3C
NUP62 CD63 DIDO1 ZNF398 RTN3 WAPL ARMC1 SOX6 SPTBN1 HS2ST1 CALU ELP4 RPL13A RPS5 TXNIP RPS12 MORF4L2 GRB2 WIPF2 ZKSCAN1 MYO1D MPZL1 ATP1B3 BLVRB MAP2K5
KLHDC10 NDUFA5 CCM2 PPP2R5C HIP1 COX7A2 DCAKD IGF2BP3 MXI1 DMXL2 SSR3 U2SURP RPS6KA3 CDCP1 ERBIN ST7L MPC2 CHD7 URI1 USP54 SSBP2 LARP7 EZR NEDD4L GAPDH
DSCAM TNFAIP8 FTL MBTD1 SLC3A2 PJA2 ELAVL1 FNBP1 RAB11FIP1 ITCH CTDSPL PDIA6 ELL2 TPI1 ATG7 INTS6L STAT3 COX6A1 HIC2 PGK1 CTSB HBG1 UBE2Q2 PRKCA HNRNPA1
CCDC32 LAPTM4B SLC38A2 ANO10 WIPI1 TNRC6A FAXDC2 KIF2A SIMC1 UBE2B ZCCHC7 PANK2 DENND4C COX5B RNF149 PTDSS1 TRPC4AP VCL INTS6 IL12RB2 SOS2 RPL9 RNF130 TAF12 RABGAP1L
ESYT2 MUSK CHD6 LNPEP UBR4 PPP1R2 BLTP2 MPZ RPL4 HCFC1 MACF1 TRIM24 SORBS1 MARK4 ZNF592 SLC43A3 RPS2 HBE1 PRMT2 TES ABL2 DDX42 SCN9A PLK4 ZNF638
GLYR1 ACSM3 MYO3B FGGY RNF2 ANK3 PLA2G12A SFTPA2 BCLAF1 PTBP1 NUDT3 MECR RAB40C SREBF2 CREB3L2 DYNC2I1 MMAB SCAF11 DLG1 GABPB1 SLMAP DMWD IKBIP ITPR1 SLC9A8
RC3H1 CREB1 PKN2 CD44 DIAPH1 PHTF2 MACO1 CPEB4 ANTXR2 IGF2BP2 PHC3 XPO1 NUMA1 SNAPC3 CENPE PRKAR2B TOP1 CSNK1G2 RALA RER1 DNAAF9 ATP13A3 ST8SIA4 TRIM33 SMAD3
USP3 NOL8 UBTF PDPK1 LRRC61 LRRC4B MBD5 NCK2 ENSA KDM1A ARHGAP6 GNPDA1 RPL14 SMAD2 BRWD1 M6PR SSR1 MEIOB ZBTB43 PPP1R9B PRDM4 TRIP12 SRSF11 STEAP1B IL6ST
RAD23A PEAK1 MKNK2 ARHGAP21 MARCHF3 LYL1 SYT10 THOC2 CLOCK ZNF800 UQCRH SURF6 ABHD18 ITM2C CHD9 RPS14 ACVR2B RUSF1 EPS15 PAFAH1B2 FAM120A TIMM50 ACYP2 SAMD4B

Down-regulated or lower (500):
CNOT1, STRN3, BCL2L1, FHIT, TCF12, ACSL4, FERMT3, ESF1, FAF1, FBXW7, TGOLN2, PPIG, RSBN1L, RAD23B, EHBP1, GTF3C2, MAPK6, WAC, SACK1A, GULP1, SLC25A42, ARHGAP24, DPP9, RNF216, CTPS1,
TBC1D8, OGDH, EPC2, PLIN4, USP7, WARS1, SEPTIN9, NAP1L4, EIF4G3, GGT7, COG5, HP1BP3, DNAJB6, FGF13, EDARADD, CLIC2, LRIF1, AP3B1, NMT1, HERC1, NF1, PPM1F, XRCC4, SMPD4, REPS1,
SRMS, CAPRIN1, GAK, RREB1, TMEM50B, RAP1B, MOB1B, RICTOR, NT5C2, ST6GAL1, SQLE, PTBP2, DIP2A, AIG1, VTI1A, MAN1A1, CREM, DNASE2, H1-10, EZH2, PPIP5K2, BCL7A, ELOVL6, ZNRF3, CWC27,
TTC17, IMMT, PPP2CB, SPPL3, SERGEF, FBXO22, GFOD1, RPS21, MSH2, SIK3, ZNF609, NUP210, TNPO3, TMPO, CDC42SE2, RSL1D1, SMG1, NFATC2, VWA8, ADGRV1, KPNA4, DLGAP3, LCLAT1, NFATC3, PRKCB,
HECTD1, PRDX1, OXSR1, TFRC, ITFG1, ZNF518A, GPC5, TMED8, TOMM70, BMPR2, RPS6KC1, COA7, SLC19A1, KTN1, LRPPRC, HSP90AA1, ATP6V0A2, PREPL, PDE4D, ARHGAP11B, RBM26, FNBP4, HDAC8, PRP4K, NSMCE2,
KMT2C, NBAS, SFPQ, DIS3L, P2RX1, SLA2, CEP85L, ILRUN, IDE, ACAP2, FARS2, SCFD2, ELOF1, TCAIM, DENND4A, SELENOI, COLGALT2, TRAP1, PRKAA1, SLC25A13, SLC7A11, LYPLA1, ICA1, CDC14A, VWDE,
NAA15, UCK2, ANXA7, LRBA, PTBP3, EML4, TET3, NEK1, MIPOL1, MARCHF7, KNTC1, OSBPL3, ITGB3BP, ARID1B, CHST11, EPB41, YWHAB, UGCG, MED13L, KDM4C, IGF1R, PUM1, DNA2, RTN4, ZC3H4,
MGAT5, TIMP1, NR3C1, MACROD1, GLUL, MAML2, USP32, SYNGAP1, HSPB1, ADD3, ZNF347, ASNS, NDUFS4, GRSF1, ANKRD17, RPL34, ANAPC16, ZRANB3, TAOK3, ROCK2, BPTF, RNF115, KPNB1, ENOX2, WDR45,
USP37, IMMP2L, ASCC3, GALNT2, STK24, NEBL, MRPS18B, ZEB2, PHKB, PLCL1, WWOX, GMPS, CEP350, BCOR, DNAJC9, DOCK2, RACK1, FOXN2, EIF2B3, PHYKPL, MIB1, QTMAN, RFX2, KHDC4, ANP32B,
UGGT2, CCAR1, WDFY3, LRP12, FKBP5, RNF157, MYCBP2, ZNF367, CACUL1, RAB6A, COP1, MTHFD1L, TSLIG1, RTF1, AXIN1, L2HGDH, TFDP1, DHX9, FSCN1, HSPA5, POLR1B, JAK2, LARP1, ERCC8, CBFA2T2,
BZW2, ZMYND8, PPP4R3A, TRRAP, VEZT, LARS2, SNRNP40, ARF1, YARS1, PLEKHA5, EEF1D, ATXN2, PCCA, TOP6BL, PRKX, NLRP1, NIBAN1, MKI67, USP34, XPR1, CYRIB, USP49, PTPN7, WDR27, MARK3,
GNPAT, TANC2, PTH2R, HNRNPC, DENND1A, CDK7, UBR1, BICRAL, VEPH1, SPPL2A, NPEPPS, PFN1, XRCC6, COMMD10, PPHLN1, SIPA1L3, MAPK1, CCDC88A, KIF14, TTC7B, PIGK, NOL10, FLOT2, GALK2, WSB1,
MGA, DBF4, LIN9, CWF19L2, R3HDM1, IPO9, NMU, DNAJC7, GABRE, EDC3, RORA, RSRC1, RHOA, KIAA0232, CNOT6, CCNY, KIF20B, GSTCD, PCDH9, TUBB, CLASP1, HMBOX1, TENT2, FER, NUP205,
TNPO2, NFE2L2, CSE1L, METTL16, TRIM27, HNRNPU, ZNF207, ZFPM1, SUPT6H, RBM15, ST3GAL3, CKB, NDUFAF2, MFHAS1, SCG3, ZHX3, MMS19, RNF169, RBM41, GBE1, BCR, PDPR, YWHAG, MAP3K5, EXOC4,
CAPN2, RFX3, AGPAT5, G3BP1, INO80, CUX1, GLG1, MFSD11, HPCAL1, PRDM10, USP6NL, RAP1GDS1, MAN1A2, SUGP2, SKP1, ACACA, PRPF40A, ANKRD11, H4C8, CMIP, CDCA2, PHF21A, BUB1, DEAF1, ELOC,
TASOR2, ZZZ3, CCNI, BMPR1A, ZMYM4, SP100, RNGTT, CALN1, SMCHD1, CDIN1, NR6A1, SLC38A1, PUS7, BRCA1, OLA1, SH2B3, SCD, NUP98, YES1, SNX19, NEDD4, VPS13B, LRIG1, TTI1, ATAD5,
PPM1E, SAFB, NPM1, EHMT1, RYR1, SLC25A21, GALNT15, ARIH1, COMMD1, CPQ, MRTFA, PCSK7, KCNQ5, XPC, THRAP3, BAZ1B, NCOR2, EIF2S3, DHRS7B, SLC39A11, GMDS, NOP58, LSM14A, GSE1, RFX7,
SLC12A2, CA8, IREB2, CLNS1A, COX8A, RBM39, TPR, FAR1, KRT8, SOS1, ZNF292, PRKD2, ZMYM5, DENND1B, ACSS2, UBE2L3, N4BP1, ATAD2B, LARGE1, ALG13, CENPO, EGLN1, RPL12, ATAD2, VPS53,
RBM23, DMD, PRIM2, AP2B1, TENM1, WASF2, JMJD1C, FAM168B, ZFPM2, SRSF4, KIDINS220, MCPH1, LYRM4, ARID4B, CENPC, SLC25A40, TMCC1, PNKD, ADARB1, METAP1, DDI2, CERS6, CRADD, DCAF17, ACTN1,
ADAMTS3, FBXO28, ZNF721, NDC1, MYB, ITGB5, PPM1D, SNX25, SIPA1L1, TMEM131, ELP3, COA1, ANAPC5, PPA1, MRPS27, GPBP1, PIGU, GYPE, ABL1, GPHN, MTFR1, ZDHHC14, FAM135A, CENPP, RMND5B
